Gene set: CRCGN015_MCF10A.WT.HP_24H:G06
Species: Homo sapiens
Database: Harmonizome dataset Carcinogenome Chemical Perturbation Carcinogenicity Signatures
Description: 4,4'-thiobis(6-tert-butyl-m-cresol) 11.22 um perturbation at 24 h in MCF10A.WT.HP (Carcinogenome)
Set type: small molecule perturbation
Association: gene-small molecule perturbation associations by differential expression of gene following small molecule perturbation
Measurement: gene expression by L1000 assay

Increased expression (1000):
CTSL, HMOX1, PTGS2, CXCL2, DDX10, GLRX, UBE2L6, GFPT1, RAP1GAP, WFS1, NUCB2, PMAIP1, SQSTM1, SLC1A4, P4HA2, UBQLN2, MTHFD2, PRSS23, PAF1, AARS1, ARHGEF2, CCDC92, CCNA1, SLC35B1, COL11A1,
STX5, CARS1, IGFBP3, IRF9, ISG15, MX1, TXNRD1, WIPI1, ITFG1, UGDH, FICD, CAB39L, GTPBP2, DNAJB9, CXCL3, STX4, GRB10, MMP1, SLC7A11, HYOU1, IFI35, LIN37, LOXL1, LARP6, FYN,
NGRN, TRIB1, RPN1, CEBPG, IRF7, TNIP1, EIF2B4, ZC3H12A, GARRE1, LOC128125814, COMP, ISG20, SARS1, RIGI, OSBP, STAT1, CHAC1, TES, RELB, GARS1, SLC6A9, TERT, ARMCX3, YIPF3, VSIG2,
LOC102724560, CHIC2, EDEM1, POLD4, SLC3A2, VPS11, TMEM39A, PGPEP1, EMILIN2, TAC3, LRP10, HSPA13, NT5E, GID4, PSMB9, DYRK3, PCK2, CDK5RAP3, ZNF222, PLAU, DNAJB2, IFI6, SYNE3, WARS1, SULF1,
CALCOCO1, SERTAD3, CAMTA2, FAM114A1, GRB7, SLC2A10, ATF3, MAP4K4, YIPF1, BMP4, CCPG1, DNMT3A, ATG13, NFE2L1, OPTN, PROZ, FOXO4, SEMA5A, SIL1, PSEN1, NMRK1, PPIB, EGF, CSGALNACT2, WIF1,
PYCR1, SART1, CNNM2, GABARAPL1, GSTZ1, SMIM40, RSAD2, ATOSB, ZBTB22, TSC1, ASNS, RASGRP3, STAMBP, CRELD2, TPBG, OR10H3, MILR1, INHBE, COPG1, ARID5B, EPAS1, STAT2, AGPAT4, CANT1, ALX3,
TRIM8, CCDC71, IL1B, SIRT2, AMH, GRN, OSBPL2, ATF4, FOS, TXNDC15, MOBP, TIMP2, SIRT1, RING1, WBP1L, ALAS1, GREM1, NIT1, MOG, OAS2, RABAC1, GORASP2, B3GNT3, DUSP8, CIAO3,
DNAJC3, NHLH1, THBS3, TRANK1, SQOR, CELA2B, CREB3L4, SLC1A5, RPS6KA2, INSR, SLC30A4, SPINT1, HDLBP, MAP3K20, FOLH1, RRAGC, IL23A, DYNC1LI2, H2BC21, IGF2R, SLC17A5, PRSS16, HERPUD1, FGF20, TMEM140,
PIK3CA, ST3GAL1, CSRNP2, SIK2, ARPIN-AP3S2, IL1RAPL2, GOLGA1, KIAA1614, IFIT2, PDXDC1, MYF5, BPHL, PHGDH, TPP2, IFI27, CIRSR, OS9, AVEN, TTC17, MSRA, RIPK1, DHX58, HYI, CRLF2, HGD,
FBXL12, PPP1R16B, ADAMTS5, DFFA, GNL1, CUL7, TM6SF1, KLK1, HNRNPC, ICAM5, DNAI4, STT3A, MAP1B, RUSC2, EIF3G, STXBP5L, PDE1B, CCT6B, AMN, CYTH2, RNF103, STAG3, UNC5B, MZB1, GRIN2A,
LOC114841035, EDN1, PRSS22, POLI, IQSEC2, IFNAR1, TBXA2R, GMPPA, TRIB3, IFIT1, RCBTB2, KCNN3, CHST15, BAMBI, RPS6KA6, MAN2A1, ZFYVE26, C2CD3, TMEM53, MANF, PTPN1, MYH9, DNASE2, C2CD2, IFIT3,
ADAM2, PICK1, OR10J1, MAG, FSD1, ANKRD44, PHKG2, RFX3, MAFG, DOCK4, GDAP2, TENT4A, WNT2, JHY, KLHL9, EIF2AK3, GCC1, KANSL1L, PHF21A, NUPR1, RGCC, CELF3, CA6, SEL1L, CHST1,
CLDN14, EGFL6, SHC2, HAO2, SEC14L5, KDR, CCL20, PAOX, CDPF1, HECTD3, VEGFA, ADAP1, PLCH2, NPDC1, UNC13A, EDNRA, RGPD1, SUPT3H, BDKRB2, PRDM14, RASL10A, MARCHF2, SPSB1, RORC, ELMO2,
KRT83, MACO1, GAS6, SNAP29, CRYGB, ZNF358, FUT1, CYP4F11, CPSF4, MOCS1, AQP7, LEFTY1, PLEKHF1, STX8, SLC50A1, P3H1, TNFSF15, P2RX4, ZFPL1, TUFT1, THY1, MORN1, PTPRT, ZNF345, TJAP1,
ADGRD2, RMC1, KCNJ10, IRGQ, IL11, SHFL, CHPF, TNFRSF11A, ZNF225, SEMA6B, ARSA, GSDMB, UGT8, PIGR, PLAAT3, ICAM1, ZBTB39, MMP13, PLSCR1, ZNF426, ITIH1, ELAVL3, SLC34A2, CYP11B2, B3GALT4,
SYNDIG1, SPATA7, STC2, PANX1, IL1R1, SAMD9, ABCA1, JOSD1, ABHD4, SLCO3A1, HLA-F, KCNG2, IDUA, SEC62, CACFD1, ANKRD11, HPSE, CDK9, KCNA10, NCF2, CCNJL, GFOD1, KERA, YPEL5, TRIP11,
LOC122526780, MTUS2, DNAJC6, ZNF136, SPIN2A, ARMCX5-GPRASP2, FGFR4, CNPY3-GNMT, TESK1, USP18, CHD6, TRHDE, PPP1R13B, RASL11B, PCDHGB5, LMX1B, CREB3L2, CACNA1C, CD55, SCGB2A2, GPRC5D, WDTC1, MARS1, NHERF4, PLPP3,
INPP5K, OSGIN1, CCS, ZNF548, SNX13, TRIM13, CLTCL1, SELENBP1, TRPV6, ARHGEF7, FRAT1, CCL3L3, NR1I3, AIPL1, DRP2, ITIH4, KIF13B, TTC21B, DNAH3, MMP9, XAF1, HDAC5, CETN1, SLC6A13, NFKBIE,
LOC107985101, ELF4, GJC2, SYT13, ZNF423, SCPEP1, CLIP3, TTLL7, MKNK1, SLC12A2, KATNIP, STIMATE, C6orf89, TUT1, STK10, SLC22A2, PMP22, PIGV, MPPED1, RAI14, RTP4, FBXL7, ZMAT5, CFB, IFIH1,
LAP3, YTHDF1, KCND1, TRPV5, CREB3L1, HOXA3, CDCP1, PLA2G7, DNAJC17, DCSTAMP, AICDA, BSDC1, ADAMTS2, CNTN2, HLA-E, CRELD1, HAO1, GPR12, SHMT2, LNPEP, SLC36A1, NXPE4, DIXDC1, GPATCH2L, MED8,
SPATA2L, LYN, RNF25, MXRA5, SOCS2, C8B, LIN7A, SCGB1D2, NFKBIB, SAGE1, PPOX, MSX2, NR5A1, KLC3, HOXC5, ZKSCAN3, CUTA, INKA2, KDM6B, ATG7, BMP6, RHOQ, SGF29, SLC28A3, HGSNAT,
WBP4, MYO16, PPP1R9A, PWWP3A, NXPH4, TDO2, LYPLA1-TCEA1, ACAN, ACVR1, PI4K2A, SLC34A1, TEK, GDI1, COLEC10, KCNK10, SP100, DOHH, PARD6A, INHBA, PNOC, ARL4C, MOGAT3, TRIM49D2, CTF1, CSPP1,
LALBA, ZNF14, ADAM9, GAREM1, SLC5A2, CATSPERB, PRH1-TAS2R14, ACTMAP, ZNF235, KRT8, ZNF652, SSTR3, IRF2BP1, WASHC5, AMIGO2, KMO, MUC1, SEPTIN5, ZNF232, ZCCHC2, APBB3, TCEAL2, PALM, EDC3, DAO,
STS, SLC29A3, IFT54, C3AR1, CADM1, KCNE2, MUC13, PTPRD, ASXL3, KCNJ2, KLF13, NAT8, JUN, NPFFR1, WBP2, KIF3B, AMPH, ARHGEF18, CTC1, ARMCX2, KIF26B, DAB2, LGALS9C, P2RX3, TMEM127,
SERPING1, IQCB1, CLDN7, KCTD15, IER3, ALOXE3, XIAP, PLA2G2F, EFCAB6, LY96, BPGM, GOSR1, MBD1, ACVR2A, TM7SF2, RIPPLY3, UBE2Q1, PDGFRA, NPPA, CCL7, NALF1, ZNF91, ZNF224, ZNF354A, SLC2A4,
CREB5, COL9A1, IFT27, RTN2, ZNF586, NDST2, N4BP1, TRAM2, PPP2R5B, RFNG, GJB4, CYSLTR2, IL22, H2AC6, CNMD, LRRK1, AQP8, ZFPM2, KCNK12, PRSS50, OR1D2, TTBK2, BARX1, APOBEC3F, TMEM212,
TLN2, TRPA1, DNAH6, MYLK, TERF2IP, MAGEL2, OASL, AGR2, IFI44L, CST1, TDP2, ACTR8, UPK2, CHST4, UBQLN3, IFNW1, CRISP3, OR2C1, GPR137B, IL25, PGM3, MAP6D1, OR3A3, DPEP1, GLT8D2,
SUGP1, RASAL1, HLA-G, TMPRSS3, NLRP2, TMEM184B, CES3, RAB4B, COL9A2, JCAD, CASP9, LHFPL2, FUT6, ZFYVE9, IL1A, TNFRSF10D, PLXND1, TOP3B, IL26, SDC2, CLDN17, KRTAP2-3, KLHL21, EMX1, PTPN4,
SRD5A2, COL5A3, CTIF, TXLNA, PHF1, SEMA3A, PPP1R15A, FKRP, CHRM2, DNAJC28, UCMA, RNFT1, OSGIN2, REM1, MTMR10, ZNF768, NPHP1, FBN2, ENTREP2, PTK2B, WDR19, PLD3, WLS, PEX5L, MEF2B,
ATF6, BBS9, INA, CPLX3, SARM1, MICU1, VAMP1, TRIM21, FST, SDC4, FZD1, CPQ, ANGPTL2, DCTN1, PLAUR, ZNF221, DAGLA, KIR2DS2, SLC15A3, HIP1R, BBC3, ANGPTL3, IL19, DOC2B, GBA1,
LRP12, TRIM36, CAPN9, KCNJ5, NADSYN1, TNFAIP8L2-SCNM1, CLDN8, KIF1A, LRRC32, ERO1B, SLC27A6, ABCG1, TAS2R1, NEBL, TRMT1L, WHR1, BRINP1, SCN3B, FRMPD4, EML1, DHX32, ZNG1A, LRRN2, PPM1E, CCL4,
DDAH2, GCHFR, OR1E1, SLC13A1, ARHGEF40, FAAP24, WRNIP1, KIAA0319, OPLAH, OR10H1, AIFM2, NACAD, GALNS, DLGAP4, CPLANE2, ERBB4, KRTAP1-1, KDM4A, TNFRSF17, LPAR1, PODNL1, TBC1D17, H2BC3, WDR46, ZNRF2,
VPS13B, INO80B, PLAAT4, SLC9A5, GPKOW, MCOLN1, POU2AF1, LTC4S, ULBP1, USB1, MAGED2, TOX3, SPANXB1, ZFAND3, ZW10, STXBP2, UBXN4, ANO2, MYL9, COL8A2, EGR4, CSF2, TBCEL, TMEM176B, FTSJ3,
TMEM59, ELF5, IL33R, MUS81, F2RL2, ATM, HSF4, PDE4A, KCNMB4, KCTD14, CST4, TAPBP, APOL1, AGTR2, IPO13, UPK1A, SHC1, CHMP5, SERPINB8, BRAF, PARP12, ARG2, B4GALT3, DRD1, ONECUT1,
GDAP1L1, LRIG2, GRM5, CHRFAM7A, HCK, PARM1, IRS1, GFM1, AFM, ARID5A, TRO, KDM6A, PRKACG, SDK2, FBLN2, LONRF3, SH3BP5, GJA3, GTPBP1, GPR21, TMEM8B, DNAI1, RIMS3, SYT5, RAB15,
HAPLN2, YARS1, HRK, GPX2, NXF3, ASCL3, UFM1, TCP10L, TSNAXIP1, ADAM17, ZNF671, BCORL1, PCDHGA9, PNLIPRP1, PDCD1LG2, MYO5A, VWA5A, IL17RA, ARL4D, SCCPDH, PAPPA2, CD2BP2, HINFP, H1-0, PSAT1,
FOXG1, IDO1, CPZ, OR2H1, RAB6B, PCDHGA11, IL37, TRIM45, LITAF, SIK3, RBP4, SBDS, STBD1, TNS4, SLC48A1, DDX60, RAB3GAP1, UBXN1, CD74, CEBPE, SYN3, ADARB2, RWDD2A, VSIG10, CALCR,
HHLA1, EIF5A2, MYH14, UGT1A8, G0S2, MMAB, GRIP2, CLDN6, CYP2C8, NPY4R2, SHOX, ZNF804A, FCGR2B, AGAP2, LPA, CCRL2, MAPK8IP1, PPP1R14D, CA5B, SYNPO2, WNT11, GNB3, USP11, MMP11, RNF13,
IQCC, TNMD, ZNF331, FETUB, IL15RA, GNAT2, TSHZ2, LILRB5, SCAMP5, RTCA, SRCAP, PPP2R3B, ESS2, MTCH1, YPEL1, NEUROG3, BCL2L1, GDPD3, SSTR4, FDX1, HIC2, FGF4, ABL2, TRPM2, CAPN11,
DEDD, GNL2, APP, NFKBIL1, BHLHE41, SLC17A3, NAB2, NECAP1, ACOT13, PDZD7, H1-2, SUPT5H, ANKRD37, ZNF688, ADAM29, ODR4, PRR36, FCRLB, POC1B-GALNT4, SCN9A, ZNF471, MMP17, COL5A1, ENTHD1, CSNK1E

Decreased expression (1000):
PCNA, DCK, UQCR10, UBE2C, FABP5, CCNB2, CDC20, MRPL12, STMN1, IARS2, HDAC2, MYC, CDK1, TIMM9, CCNA2, LBR, KIF14, C1QBP, MCM3, POLE2, MSMO1, GTF2A2, PAFAH1B3, TARBP1, PLK1,
SDHB, BACE2, MAD2L1, HSPB1, SUV39H1, TOP2A, CD320, CDCA3, CDK4, KIF20A, PCBD1, ASPM, PYGL, TMEM109, DLGAP5, CENPA, ASF1B, SNRPE, GTPBP8, BZW2, POLR1A, AURKA, BIRC5, LDHD, SNRPF,
GYS1, HADH, RPA3, COQ3, TEX10, CDKN3, PARP1, PBK, DERA, PRPF4, ITGAE, RACGAP1, PRC1, SH3D19, TTK, ZDHHC6, TCERG1, VDAC1, SRSF2, TPX2, TACC3, RNPS1, UBE3C, CRYZ, NUP205,
MEMO1, NCAPG2, PSMG1, MCM6, RPIA, CPNE3, TUBA1B, MRPS2, SLC5A6, OAT, HJURP, ARPC1A, TSEN2, INSIG1, ALDOC, NIPSNAP1, NME4, POLR3K, UNG, MRPS7, GINS2, HMMR, MRPL16, ABCE1, PPA2,
ELOVL6, SPDL1, EIF4E, CDK7, DPH2, CS, NAT10, HOXA5, SESN1, ATP5MC3, GRSF1, ADI1, S100A4, HMGCS1, ELAVL1, TUBA1C, BAG3, MYCBP, TRIP13, PUF60, NUSAP1, DNM1L, KIF4A, POLR2H, RFC2,
FASTKD5, PRMT1, RAN, MRPL42, CENPU, TFB2M, SLC25A46, LSM3, SNRNP25, TMEM168, DTYMK, YTHDF2, PAXIP1, SRSF3, ASCC3, NSDHL, FOXM1, B4GAT1, SNRPA, SUPT16H, MGST2, AKT1, PRCP, TRIM28, OXA1L,
SSBP1, XPO1, SMC4, TCTN1, RBM14-RBM4, CCNF, TSPAN3, FAM216A, KIF11, FDFT1, NUP37, GEMIN2, CKS2, PTTG1, LMNB1, TKT, NUP85, MRPS16, NPR2, TSNAX, TROAP, DBF4, NDUFA8, WDR12, MCM5,
PGAM4, DTL, NDUFB3, SLIRP, LSM2, BICD2, NHP2, NPM3, GLOD4, FEN1, TRMT5, CRTAP, ENOPH1, TCTA, ANP32E, MRPL3, HSPE1, RRM1, GINS1, ERH, CBX3, NUP43, TSPAN4, NDUFA3, SDHAF3,
FASTKD1, ERCC6L, DEPDC1, FUS, PDSS1, DNTTIP2, PRELID3B, TOMM6, PUS1, POLA2, PPP1R8, THOC7, CISD1, RFC3, GCSH, NDUFA7, RUVBL2, DEXI, TMPO, MRPS33, ANXA2, PSMA4, UBP1, ALG6, SLC35F2,
NIT2, SMARCD2, RNASE7, NEK2, PMPCA, MCM10, CKAP2, FBXW2, IFRD2, UBE2N, SYPL1, KIF18B, HNRNPA2B1, SPPL2A, LRIG1, CHPT1, NUP54, PUS7, FCER1A, VRK1, PDHB, PTCD3, NOL8, PCLAF, TMX1,
VDAC3, POLR2F, CCT4, TSPYL1, TFDP1, ITGB3BP, UCHL5, UBE2S, ZNF106, PEX3, ATP5MF, HEATR3, CDK6, DHX29, TOMM20, NAP1L4, WDR82, FXN, G3BP1, PA2G4, SERBP1, SNRPD2, PTGES3, CDCA8, CDC123,
CDC25B, VBP1, PRKDC, MCM7, LAPTM4B, RPL39L, RAD23B, LRBA, SKIC8, CENPN, NNT, OXSM, POLG2, NOLC1, KIF15, CCNG1, IPO7, WDR43, GTF2H5, CD58, MDH1, ADH5, HMGB2, RPL36, EBNA1BP2,
CEP55, PCCB, CDCA4, COASY, DHFR, NOP16, HNRNPR, DUS1L, SKP1, DUT, KDM1A, NELFCD, CENPM, CASC3, MDH2, MRPS35, TRA2B, RBMX, MRPL23, NCAPH, NDUFB6, FASTKD3, IMMT, SUB1, POLR2L,
TDP1, ATP5F1B, PHB2, POLE3, PGM1, EMC8, HSPA4L, RPP30, SNRPB, HAUS4, SNRPA1, SOAT2, DHCR7, ANP32B, HNRNPF, CLNS1A, POLA1, GTF2E2, PCMT1, LSM4, JPT1, MBNL1, RMI1, FN3KRP, ACYP1,
MRPS30, ACTR6, ECHDC1, PPP1CB, SIGMAR1, AFG3L2, RSU1, ZNF207, HSDL2, COX5A, CYCS, OIP5, CBR3, CPVL, ANKRD17, CDC45, UQCRC2, IDH3A, GET1, MRPL19, NEDD8, TM7SF3, DNAJA3, BUD23, CHRNA5,
ANAPC1, ARF5, PFAS, UBE2NL, XRCC5, SDHC, FANCI, RUVBL1, ZNF274, BRIX1, COX7B, TBP, HSD17B10, NEIL3, COX7C, TUBA1A, CENPS-CORT, BOLA1, MTHFD1, SELENOW, ARL10, NUCKS1, IDI1, RBP1, APOO,
POP5, GRPEL1, COQ2, PAICS, NLRP2B, HNRNPDL, ATP5F1C, CSE1L, SNX5, BTBD1, TMEM14A, NDUFA10, WDR3, SEMA4D, HNRNPK, APEX1, TIMM13, MAP3K6, CLUH, DAZAP1, SRSF7, ZWINT, GALNT11, CAND1, CCT6A,
CRLF3, NUP133, PPP1CC, FKBP3, DHX15, SNUPN, ORC6, SRMS, DAG1, MARCHF7, MKI67, IMPDH2, ACSL3, RLIG1, UBA2, ZWILCH, DARS2, ADISSP, TUFM, GNPDA1, PGC, MRPL17, SRFBP1, CHEK2, LSM5,
BDH1, PSRC1, TYRP1, NPM1, CA9, XPO6, KIF23, HMOX2, PSMA3, EVL, SPTLC1, LAGE3, SLC27A5, NELFB, ARL6IP5, U2SURP, CCT3, ATP5F1D, PPP2R3C, TIMM23, CSTF3, CAPZA2, PGRMC1, SRSF9, NUP210,
NDUFB2, AGPAT5, OXCT1, SF3B3, EZH2, UBR7, ECHS1, RAB4A, TOMM70, TUBB4B, STOM, CCNB1, TRIP6, HNRNPA3, TXNDC9, PTMA, UBA3, ARL6IP1, ACOD1, GYG1, SINHCAF, GNB2, BRCA1, SPC25, RPL26L1,
AIMP1, MLANA, NDUFA1, CENPX, CCNC, TSEN34, HNRNPD, HPRT1, SRP9, NDUFC1, SUMF2, CENPF, TYR, SNRPG, TSFM, LOC112694756, ASF1A, PARVB, PUM2, IVL, ATP5ME, MRPS27, RALGDS, IPO4, EIF4H,
RPS3A, PPP2R2A, TMA7, PFN1, MDN1, TGFBR2, NPLOC4, TOMM22, TAC4, ABITRAM, CCT5, HMGB1, MED28, HDAC1, MRPL39, MSL1, SACM1L, SELL, ZNHIT3, CAPRIN1, WAPL, NCAPD3, PLAC8, PIK3R4, CAPZB,
URM1, RPS15A, RCC1L, H2AZ1, UQCRFS1, POLR3F, LY6D, TATDN2, ARPC5, THEM6, UTP20, TMEM11, DDX46, FKTN, TMEM33, KIF20B, RFC4, LYPLA1, TEFM, POLR2B, SS18L2, CIRBP, CETN3, RBM23, ITK,
HSPD1, ANP32A, PNN, APPL1, NCBP2, ATP5MJ, TUBB6, MOCS2, MPHOSPH9, RPS4X, TUBB, GTSE1, EIF3E, SEC23A, NIPSNAP2, SF3B5, CDC6, TMSB10, RPS26, COX6C, RPL22, PSMG2, SLC25A11, FBXO5, VPS28,
POTEF, CUTC, RAI1, DSN1, CDK2, CD151, GEMIN4, MAP3K4, MGA, ETFB, HLTF, ICAM3, SPG21, TCP1, LANCL1, ANXA7, MRPL58, CCT7, RPS10, EIF4G1, PRKAG1, TRAPPC3, RTRAF, ZNF185, MIS18A,
SEM1, PLS1, DEK, SRSF1, BMPR1A, PEBP1, SLC25A40, PSMD3, FIRRM, WDR1, RCAN2, BCS1L, RPH3A, CETN2, KCTD3, NDUFS3, PDCD2, KANSL1, RPL23A, SLC25A13, NXT1, TTC19, ATAD2B, SCML2, LSM7,
CST3, CDK2AP1, TMEM267, TFB1M, HSD17B11, KANSL2, ANAPC15, CGREF1, RWDD1, OLA1, PRPS2, ACTG1, CENPE, COMMD10, UQCRC1, FAT2, RPS18, DLAT, IL18, NOAZFP, RPL9, NUP93, CYREN, SDHD, PITRM1,
TIA1, ANAPC5, EEF1A1, HOXA10, DECR1, TXN2, AP5M1, SUCLG2, SEH1L, RPS2, RPL41, BAZ1A, ATAD2, ARPC3, SPRR1A, YARS2, COMMD3-BMI1, MLC1, LGALS3BP, TARBP2, EXO1, REV3L, TK1, MCRS1, UNC119B,
SPCS1, NUP62, GZMM, PAM16, RPLP0, NUP107, EIF3I, MLF1, PPP2R1A, UXT, NIP7, CNIH1, PSMD6, HSD17B12, SLC25A5, AURKB, PCNP, ATP6V1G1, CCT2, AXIN1, NDC1, CUL1, HMG20B, DCTD, PRUNE1,
PPIA, FASTKD2, NMD3, DDX39A, IMPA2, POLR2K, TMEM38B, NOC3L, CALM2, RPL36A, MRPS22, RPL27A, RPS21, AKR7A2, ASAH1, HACD3, SULT2B1, TOP2B, MLEC, MRPL34, EAPP, NUBPL, HACD2, B2M, NDFIP1,
TMPRSS11E, DECR2, MLH1, CDC42SE1, GSTP1, CDC42EP4, RPL12, EIF3B, HSPA14, SPRR1B, MELK, RAB11A, URB2, MSL2, NDUFB5, PTPN13, ATP5MC1, SCML1, ICMT, SF3A1, COA1, ESD, CSK, COX16, RETREG3,
MYBL2, EIF2B1, SRRM1, ATP5PB, UBE2M, EIF4B, SAMM50, COX17, ASAP1, EHBP1, TSPO, PHF2, RAPGEFL1, CCL19, TUBG1, RPP25, COMMD8, MCM4, ITPA, CDC23, MTPAP, PARP2, SNX10, EMID1, UBE2D1,
ADNP, EXOSC9, ADGRE5, ATP5PO, FGFBP1, NDUFB11, FAM20B, ISCA1, FBXL5, GRAMD1B, DNAJC9, THAP11, ACY1, HYAL2, RPL30, S100A2, RHOA, PSME3, CD81, STOML2, NCOA4, GOLGA6L9, DENR, ACACA, RPS27,
MRTO4, AP1S2, RPL27, TMEM106C, SUMO4, ARHGAP15, ATP13A3, SERPINA2, COG2, RPP40, SEPTIN7, CARMIL1, GAMT, HEXIM1, PLP1, UBE2E1, NOL11, PIMREG, H2AC25, CDC7, DNMT3B, MPZL1, TMPRSS11D, TMED3, SLC25A36,
ALDH18A1, PARL, DHTKD1, CMC2, AP2M1, COQ8A, AMDHD2, MRPL46, SNRPD3, ATP5PF, RBM3, STARD13, RPS6KA1, LRRC40, SLC25A10, COPS4, DSG2, RFK, ABCC4, SLC25A3, CCDC85C, CREG1, ERAL1, NPY, IL13RA2,
DBR1, CAMK2G, GPN3, ABHD10, RPL32, TASOR, SLURP1, SHCBP1, RPS11, ABHD2, MRFAP1L1, GLO1, SSNA1, ACLY, SIRPG, PACSIN3, ATP6V0E2, HMGN1, GAPDH, CAPN15, SLC2A4RG, SHQ1, RPL17-C18orf32, DDX54, EXOSC8,
LRRC20, NOP56, LIN7C, SLC45A2, LARS2, PNPO, ATF5, PIP4K2B, ZSCAN5A, PXMP4, DNAJB1, F2R, SORD, GTF2I, PCDHB16, PALS1, GPD1L, RPLP1, SREK1, RAB5IF, RPL36AL, MEPCE, EED, MIA, IDH3B,
RPL7A, MTCH2, SELENOT, SOX15, HMGN2, RPS19, CYP51A1, ETV1, UNC119, PRPF19, TASOR2, SNRPB2, CBR1, AKAP10, DKC1, NOL9, USP7, PISD, PDHA1, FJX1, RPL14, FKBP5, RPS15, GGNBP2, LSM8,
CYTL1, MRPL33, TRMT61B, RPL18A, PTBP3, NLRP1, SNU13, PTBP1, GALNT2, RPL13A, UBB, MPV17, MKRN2, RPS7, YEATS4, CHCHD2, RPS24, ZNF83, UIMC1, ALDH9A1, POLR1G, ARGLU1, COX6B1, G6PC3, CCDC59,
LOC128966597, PHKB, ATP1B1, MECR, CCNT1, KRT10, NHERF1, NDUFAB1, QDPR, RPS17, ATP5F1A, CCNB1IP1, WWTR1, LAIR2, HTR2B, LANCL2, DDB2, REPIN1, ETFA, ATL2, RRP15, HSPA8, BORA, SLC6A15, GALNT14
